Set: Rna-Sequencing Human Tendon Injury GSE108933 1
Species: Homo sapiens
Database: Enrichr library RNAseq Automatic GEO Signatures Human
Study: GSE108933
Set type: genes differentially expressed between conditions of a GEO RNA-seq study

Up-regulated or higher (250):
ACKR4 LRIG3 SNX2 GCNT1 ANKRD26 TARBP1 SMYD3 IGFBP4 H2BC12 SEC16B VIPAS39 ZNF133 LAMB1 MAGOHB VPS45 VSIG4 IGDCC4 SMAD1 DBN1 NBPF11 CAVIN3 EHD2 COL3A1 MMP2 TTC3
APLNR ZMYM3 RPSA HLA-DQB1 SLAMF8 RPLP0 CALCRL NOTCH4 CUL7 C1QTNF6 SLC40A1 ACE DCLK1 AKR7A2 CCDC102B MMP14 TAX1BP3 H4C9 ELMOD2 LOXL1 RNF144A SH3YL1 TSPAN13 SLCO2B1 TMSB10
CCN5 ARHGAP1 KIF26B MLLT10 TRAPPC11 SUFU LCORL TP53I3 ZMAT3 ADAMTS10 NR2F2 TBC1D2B USP22 GUCY1A1 GUCY1A2 VASH1 TMEM44 ADAP2 CD248 WDR27 RPL39 CCDC80 FBXW8 RPS2 EBF2
SLF2 HNMT ZNF544 FUT8 DMTF1 C14orf119 POSTN CA12 PRKG1 RCBTB2 THSD1 PRKAB2 TMX3 LZTR1 PON2 ZNF623 MSR1 HSPA12B ZNF518A TP53 FANCI HIC1 SNX17 ABCC4 RAB13
ME1 CAPZB HMGN1 TIE1 PCSK1 TECPR1 PEX11B ABRACL FAM156A MRC1 PODN H4C11 ZNF248 YEATS2 NEURL1B EPHB4 ZNF251 MEIS3 ANKRD30BL ENG RNF135 IMPACT CDK4 MATCAP1 FOLR2
EMILIN1 DYRK2 UBFD1 ZNF512B C1QB L3HYPDH FBLIM1 THY1 CEP290 MIF ZNF449 H1-4 ARL2-SNX15 SPON1 MBLAC2 LRRC17 TRIM13 RPS19 MFAP2 FAS CIAO2A PLCB3 RAP1BP1 TCEAL8 TMTC4
RPL19 NME4 HLA-DMA VPS41 DRAM2 BNC2 RPS8 ANKRD50 PAPLN ASAP3 TRIP6 ZNF436 C4A NT5DC2 RPE AP2M1 RPS18 ABCC5 TRIM32 CMTM3 UROS PPDPF H1-3 AASDH GASK1B
TRAF7 QARS C1QA NREP PLXND1 RASSF9 THBS2 DPY19L3 HGF CD163 BIVM SFRP2 TPM1 GPX8 C1QC ADAMTSL1 ZNF428 BTN2A3P SMARCAD1 PLTP ID3 RPGRIP1L ZNF772 CPXM1 SOX18
HOMER3 MDH1 TTYH3 RNPEPL1 PHB2 OGFOD2 RCBTB1 SLX4IP ZSCAN26 AC006486.9 ANKZF1 VPS18 SMARCAL1 RPL13A UAP1L1 H4C5 SPIN4 ADH5 AP2S1 NME2 MSH2 ZMYM4 H1-2 FILIP1 STMN1
HLA-DRB1 FTL SOX12 ADAMTS12 RP11-864I4.1 RAP2A GLMP SETDB2 HARS2 ADAM12 TXLNGY SERPINH1 ZNF184 TIA1 SMOC2 GPR34 CACNA1C NID2 RFX7 STAB1 PLXDC1 NBPF1 FSCN1 COL18A1 TUBB

Down-regulated or lower (250):
ABAT, ABL2, ACKR3, ADAMTS1, ADGRG1, ADGRG2, AKAP12, AMD1, ARID5A, B4GALNT3, B4GALT5, BACH1, BAG3, BCL3, BCL6, BDKRB2, BIN3, BIRC2, BMP2, BMP6, BTG2, C1orf198, C3orf52, CA13, CCDC85B,
CCL2, CCN3, CCNL1, CD44, CD55, CD9, CDC42EP4, CDKN1A, CEMIP2, CHAD, CHD1, CHST3, CILP, CILP2, CLCF1, CLEC3A, CLIP1, COQ10B, CRYAB, CSF1, CSPG4, CSRNP1, DCAF1, DDX21, DDX3X,
DDX3Y, DENND2C, DENND4A, DKK3, DNAJA4, DNAJB1, EGR1, EGR3, EIF1, EMP1, ERCC1, ERRFI1, ETF1, ETV3, EZR, F5, FAM180B, FGF2, FGFR1, FHL2, FMOD, FOSB, FOSL1, FRZB, FZD5,
GCH1, GCSAM, GEM, GPRC5A, GPX3, GRPEL1, GTPBP1, H3-3B, HBEGF, HELZ2, HIVEP2, HIVEP3, HOMER2, HSP90AB1, HSPA1B, ICAM1, IER5, IFRD1, IL6R, INHBA, INSIG1, IPO4, IRF1, ITPKC, ITPRIP,
JUNB, JUND, KANK1, KDM6B, KIAA0040, KIF21A, KLF4, KLF5, KLF9, KLHL15, KLHL21, KLHL29, LDLR, LEPR, LETM2, LGALSL, LONRF3, LRP4, LTBP4, MAFF, MAFK, MAT2A, MCL1, MEDAG, MET,
MFGE8, MIDN, MT1X, MT2A, MYC, MYOC, NCR3LG1, NDRG1, NFATC2, NFIL3, NFKBIZ, NIP7, NKX3-1, NOCT, NOLC1, NOP16, NOP58, NR4A3, NSUN2, OTUD4, PANX1, PCOLCE2, PDE4D, PDGFA, PDLIM4,
PELI1, PFKP, PITPNB, PKIG, PNP, POLR1C, PPARD, PPP1R15A, PPP1R15B, PPP2CB, PPRC1, PPTC7, PRELP, PRNP, PVR, RABGEF1, RAPH1, RCAN1, RCL1, REC8, RELB, RELT, RGS16, RHOU, RNF19B,
RP11-274J7.3, RPS20P22, RRP12, RUBCNL, RYBP, SACK1G, SAMD4A, SBDS, SBNO2, SDC4, SEH1L, SEMA3D, SERPINA1, SERPINB8, SERPINE2, SERTAD1, SLC16A7, SLC19A2, SLC2A1, SLC35E4, SLC39A14, SLC41A1, SLC7A5, SMG1P2, SMURF1,
SOCS2, SOWAHC, SOX9, SPATA31G1, SPRY2, SPSB1, ST3GAL1, STK24, SUN2, SVIL, SYNM, TACC2, TAF4B, TEAD4, TGIF1, THBD, THBS1, THBS4, TIAM2, TIMP3, TIPARP, TM4SF1, TMEM88, TNFRSF10B, TNFRSF10D,
TNFRSF11B, TNXB, TP53INP2, TRAF3IP2, TRIB1, TRIM29, TSPYL2, TSR1, TXLNG, UAP1, UBASH3B, UBR1, URB2, USP12, USP53, UTP4, VEGFA, VPS37B, WDR43, WNT9A, WTAP, ZBTB21, ZFP36, ZNF460, ZNFX1
